# BRD-A75517195_thiazolopyrimidine_HA1E_24.0_h_40.0_um

Organism: Homo sapiens
Source: Harmonizome dataset LINCS L1000 CMAP Signatures of Differentially Expressed Genes for Small Molecules
Set type: small molecule perturbation
Association: gene-small molecule associations by differential expression of gene following small molecule perturbation
Measurement: gene expression by L1000 assay

Increased expression (147):
1060P11.3 AIM2 AKR1C1 AKR1C2 ALAS1 ARL4C ASNS ASS1 ATM BAG3 BMP2 BPIFA1 C1orf56 C1QA C1QB C5AR1 CA2 CAST CD14 CD163 CD55 CD84 CDKN1A CEBPB CEBPG
CFDP1 CHI3L1 CHST1 CLEC2B CRABP1 CTNND1 CTSD CTSL CXCL2 CXCL8 CYBB DDIT3 DDIT4 DENND1B DIPK1A DNMT3A DOCK4 DPP4 DUSP6 EGFL6 EPAS1 EVI2A FBN2 FCER1G FCGBP
FGL2 FOSL1 FTH1 G0S2 GLRX GRB7 GSDMB HLA-DQA1 HMOX1 HSPA1A HSPA6 HSPA9 HSPH1 IDO1 IER5 IFNAR1 IGF2R IL10RA IPO13 ISG20 ISOC1 JAG1 KCNJ2 KCTD12 KYNU
LAMP3 LAPTM5 LPAR6 LRP12 MAFB MARCHF6 ME1 MECOM MKNK1 MLLT11 MMP13 MMP9 MSLN NCF2 NEAT1 NEFL NELL2 NPC1 NPIPB3 NPL NQO1 NRCAM PCSK1 PELI1 PIR
PLPP2 PLXDC1 PMAIP1 POLR3E PRRC2C PRTN3 RCBTB2 RGCC RNASE1 RTCA RTN1 S100A8 S100P SAT1 SCGB2A1 SCPEP1 SDC1 SERPINA1 SHC1 SLC12A7 SLC27A6 SLC7A11 SLCO3A1 SLPI SNAI2
SPRY4 ST18 STAB1 STC1 SYNE3 TACC2 TCEAL2 TDO2 THBD THEMIS2 TREM2 TRIB3 TRIM2 TRPS1 TWIST1 TYROBP UPP1 VAMP1 VEGFA WARS1 WDR45 ZNF423

Decreased expression (233):
ALCAM, CDKN3, CLSTN1, HACD2, SKIC8, COQ2, BHLHE40, RCAN1, STMN1, LIMA1, DARS1, RAB11A, CAND1, EHD1, RARRES1, CYB5A, MARCKS, TBC1D4, CYTH1, AURKA, COL1A1, SEPTIN11, LAMC1, FZD7, B3GNT1,
PGRMC2, DCN, MGST2, FAM111A, S100A10, SMAD3, MARCKSL1, ADD3, ID2, GALNT1, CCL2, BNIP3L, PGM1, AMD1, UGCG, BDNF, SEC23A, CENPA, PLAGL1, USP48, NREP, CDH2, TMEM47, GINS2, TGFBR2,
PFKP, ALDH18A1, ZBTB18, PPP1CA, TYRP1, LTBP3, SEPHS1, PGAM1, PHACTR2, BNIP3, G3BP2, MET, MBNL2, IGFBP3, TSPAN13, RHOB, KRT10, KLF10, LAGE3, KIF20A, PRCP, XPNPEP1, DENND5A, SEPTIN8, CD59,
EZH2, TIMP3, UBE2N, SLC16A4, HEXIM1, TPM1, PCNA, ATP1B1, DCK, UBE2E1, PDLIM5, KDELR2, SKP1, PSMD10, GNG12, SLC9D1, BEX1, NME4, TNC, PPP3CA, TOP2B, GRSF1, AMFR, LMNB1, GOLGA8A,
SHOC2, DCXR, SERPINE2, TYMS, MRFAP1L1, HMMR, AKAP7, SKAP2, KDM4B, PDGFC, FSTL1, SERPINB9, GSTM3, SIAH2, QKI, ADAM19, MGAT2, ATP2B4, AK4, CHEK2, PLOD2, GTF2H5, PDLIM2, VCAN, TMPO,
SLC4A4, PAFAH1B3, SPARC, ELAVL1, NPY, IL6ST, DOK4, PLS3, ARL6IP5, CRIP1, PTP4A2, HOXA10, DAG1, HNRNPA0, RCHY1, GNB1, MYLK, IMPA2, ALDH1A3, NUSAP1, MBNL1, OAT, MSRB2, CCNA2, HOXA5,
IGFBP5, POLR2L, JADE1, PLAC8, LSM3, GSTA4, SFPQ, PALLD, LOX, SH3BP4, RAD23B, PRSS2, F2RL1, FLNB, CTNNAL1, ABAT, P4HA1, SRSF3, SCP2, TSPAN6, LIG1, PTTG1, PRKCA, EIF4A3, CALD1,
RBPMS, NUP210, BIRC5, CENPU, RPS11, TMEM14A, JPT1, CD81, PRSS3, ADI1, ACSF2, COL5A1, LSM4, PRSS23, SOX4, MTCL1, LGALS3BP, BMI1, ACAT2, ATF1, SMS, SLC26A2, DEFB1, CDC42, SLC1A1,
LEPR, LUM, KDELR3, TACC3, DLGAP5, PLK1, ILK, PRKCZ, HOXC6, LOXL1, ARL6IP1, GLIPR1, PGK1, BST2, IDI1, RACGAP1, NMU, MGP, F2R, ERAP2, CEACAM5, EFEMP1, PDLIM1, EBP, NCOA4,
OSBPL8, DSP, PAICS, CCNG1, SPTSSA, EIF4E, CD58, POLE2
